Organism: Homo sapiens
Source: Harmonizome dataset LINCS L1000 CMAP Signatures of Differentially Expressed Genes for Small Molecules
Set type: small molecule perturbation
Association: gene-small molecule associations by differential expression of gene following small molecule perturbation
Measurement: gene expression by L1000 assay

Increased expression (81):
1060P11.3 AKR1C2 ALDH3A2 AP3D1 ARL6IP5 ATP2B4 ATRX BCL6 BEX4 C1RL CA12 CAMK2N1 CAPN1 CCNG2 CELF2 CFB CLU CP CPM CTSB CTSL DDX17 DEFB1 DPP4 EFNA1
ENPP2 FOXO4 FXYD3 GLS GOLGA8A GPNMB GPX3 GRN HPGD HSP90B1 IDS IL6R IRF9 KCNN2 KLHL24 LAMP2 LGALS8 MEIS2 MLPH MPPED2 MUC1 MVP NEAT1 NPIPB3 NUPR1
OBSL1 PBX1 PBXIP1 PEG3 PERP PLD3 PSAP RHOQ RPL31 SCD SCNN1A SCPEP1 SELENOP SLC16A7 SLC2A10 SLPI SOD2 SPP1 TAPBP TCTA TIMP3 TNFSF10 TPP1 TSC22D3 TTC39A
TXNIP UBXN4 UCP2 UGDH VDAC1 ZNF91

Decreased expression (96):
NEK2 CENPA DONSON PTMA TFRC PLK1 ACTA2 TTK TAGLN TUBG1 KIF20A PBK TLR4 POSTN HMGB2 GTSE1 FABP4 MCM10 UBR7 GINS1 TPX2 MSH2 PSPH DTL CLTB
ID1 CCND1 SEC22B PPARG NMU DLGAP5 PRC1 NFATC3 H2AX COL5A1 POLE2 HAT1 GINS2 CCNA2 BRCA1 SAP30 ITM2A TPM1 MYBL2 HPRT1 CDCA4 RACGAP1 ICAM2 CEP55 TOP2A
HELLS CENPU THBS1 HNRNPH1 NUP93 JUN MCM4 MYBL1 CDK1 G0S2 YKT6 CDC20 NFIB PLAC8 MICAL2 DNAJC9 KIF18B IGL USP1 NDC80 CXCL14 GPRC5A BIRC5 GAPDH EZH2
MCM6 EFEMP1 KIF14 HSPH1 TUBB2A ATAD2 TFDP1 PRSS3 CCP110 RRM1 ADGRG2 CDC6 TUBB6 SRGN FABP5 RFC3 CD44 BTG3 MGP SUV39H1 TUBB4B

Set: BRD-U60236422_WH-4-025_HCC515_24_h_1.11_um
